Organism: Mus musculus (genes given as human orthologs)
Source: ChEA3 benchmark signatures
Content: genes that go down after a single transcription factor is knocked out, knocked down or overexpressed (GEO study)

Genes (282):
PRKACA, NDUFB5, GPC4, SLC25A3, NDUFV1, NDUFA3, DPT, COL4A2, ANXA1, ASPN, ECHDC1, C1QBP, PNPLA2, PIGP, PIGQ, ACSL1, PPP1R3C, TMBIM6, EIF3F, UQCRC2, MLF2, DNAJC15, ZFP36L1, ENPP2, YBX3,
ZFAND5, UQCRC1, SYAP1, PSMA4, LRRC58, OLFML2B, ITPK1, GAS1, VDAC3, PARK7, RHOB, CST3, MATR3, RAB9A, EID1, TALDO1, HCFC1R1, NDUFA13, NDUFB4, CBX4, BCKDHB, MGST1, BGN, HADHA, HMGN1,
PDCD5, NDUFA6, DBI, FAM117A, ADH5, MPC2, LONP1, SLC25A4, GPCPD1, UNC119, MDH1, NDUFB9, ACOX1, MMP2, H2BC4, HMGN3, DYNLT3, LUM, AOC3, PICALM, HSPD1, NPTN, GRINA, DECR1, COX5A,
IRS1, DLK1, ACAT2, IDH3A, COX6B1, CDSN, HADH, PDK4, CAPZA2, MRPS6, ETFB, TPM4, HSP90AB1, TUBA1A, PSMB7, ECHS1, F2R, PSMA1, CCDC80, SCP2, CTSA, ACO2, CDH11, CALD1, VIM,
ATP5F1B, F3, RBBP7, COL4A1, SPTBN1, REEP6, FSTL1, NDUFA10, MRPL12, RPS10, POSTN, COX7A2, ME1, GHITM, UQCRB, ATP5PO, PFKL, ESD, IDH1, MALAT1, MTX2, APMAP, SUMO2, EIF4A2, COX6C,
HMGCS1, COL5A2, ECH1, CIDEC, CEBPA, DGAT2, CCT5, PPA1, SELENOP, SH3BGRL, NDUFB8, NDRG1, NDUFS8, ACADM, SLC25A5, PPP2R5A, PLIN2, FBN1, MAOA, UBC, RND2, DAG1, ACSS2, PPP1CC, GYG1,
PLAAT3, MDH2, HSPE1, CAT, TKT, HIBADH, IDH3B, VLDLR, HIGD1A, TIMP4, ACO1, HSP90AA1, NDUFS1, JUND, FN1, LAMTOR1, VDAC1, PDHB, BASP1, PTN, NDUFB6, CALM2, FASN, ATP5F1C, GPD1,
AP3S1, ISLR, VCL, PHB2, RETN, SPARCL1, MAP2K1, RGS2, ETFA, MRPL45, DGAT1, FADS1, HSPA9, ATP5F1A, GSTO1, YWHAB, ITGA6, EMC2, NDUFA9, DCN, NDUFS7, CLTC, G0S2, CAVIN2, STARD7,
FDX1, LPCAT3, CFD, NDUFS5, PANK3, TPI1, PCOLCE, SDHA, CD36, COX4I1, GRB14, HADHB, NDUFC2, GARS1, ATP5PB, CAV1, CPE, NDUFB3, ATP5PD, BTG1, DYNLRB1, MMP14, HINT1, ADIPOR2, BNIP3,
EGLN1, ABCA1, SULF2, LIAS, ACADVL, OXCT1, SLC25A39, NDUFB10, MBNL1, SUCLA2, ATP6V1A, COL15A1, FABP5, PTMA, NDUFV2, COL4A5, RHEB, ITM2B, ADIPOQ, GHR, RAP1B, PGRMC1, ELL2, NDUFS2, SNRPE,
NPM1, RPS24, MMD, FNTA, SUN2, SERPINF1, LDHB, ACAT1, YWHAE, CCNI, PAIP2, UQCRFS1, CDKN2C, H2BC13, TOMM20, CEP20, SELENBP1, ATP5F1D, VCAN, RTN4, PRXL2A, SERPINE2, EGLN3, TMSB4X, SDHB,
ATP6V0C, TOB1, CYC1, NDUFAB1, ARPC2, RAN, MARCKS

Experiment: XBP1 OE MOUSE GSE46178 CREEDSID GENE 1437 DOWN
